Organism: Homo sapiens
Source: Harmonizome dataset LINCS L1000 CMAP CRISPR Knockout Consensus Signatures
Set type: gene perturbation
Association: gene-gene associations by differential expression of gene A following perturbation of gene B
Measurement: gene expression by L1000 assay

Increased expression (249):
SNAP25, DNAJA3, BEX1, L1CAM, RTN1, GNAS, LAPTM4B, SELENOP, HOXB6, STMN2, ZIC1, UCHL1, INA, AIM2, COL4A5, TXNDC9, GRIA2, TFPI, SCG5, LGALS3BP, BASP1, CDA, HOXB2, PKM, E2F2,
ARNT2, AKR1C3, TLR4, PFKFB3, OLFM4, RBPMS, DCLK1, IKZF1, NBEA, NEFM, CEACAM1, SEMA4C, GAP43, PITX3, TUBB2B, MSX1, GPI, BTBD3, SYT11, PBLD, NETO2, UBR4, PLAT, HOXB7, FRS2,
MAGEA3, NEFH, HAMP, PLP1, DPYD, SMARCA1, SYT1, SST, CXCL10, NTS, HSPA1A, ANXA11, PFN2, USP48, SOCS1, SOX11, SLC7A1, NRIP1, TUBB2A, UBE2C, AK4, CXCL9, MT1G, NPTX1, SGCG,
SAP30, FLOT1, CRHBP, BST2, CD320, MEOX2, PLOD2, SEC14L1, IL13RA2, SLC16A1, MT1E, CEACAM7, NCDN, CPS1, PLBD1, PNMA2, APOBEC3A, MEN1, MTCL1, AKR7A2, SLC3A1, ACKR3, GPM6B, CDH2, PLIN2,
MECOM, NAV2, S100B, SULT1C2, DUT, EPB41L3, TBC1D16, CA12, TAC1, FGL2, SORBS1, MARCKS, KLF9, MIA, AMPH, LGI1, IDO1, NPY1R, CDC20, TRAF5, ABCC4, SRM, OSBPL10, COL9A2, ADH5,
PPT1, CXCL11, KRT18, COX7B, CDK11A, DMD, BCHE, PMEL, QDPR, MT2A, RAB6B, MAN1C1, ZNF587, AMDHD2, NME1, POLE2, ZNF395, PCK1, HOXB5, RERE, ACOT7, APOL1, L1TD1, TMSB15A, SLCO4A1,
ITGAV, PFKP, PEG10, DAPK1, ENO2, SERPINA1, SLC2A5, STOM, MYT1L, CD38, ACD, MGRN1, TFPI2, RCAN2, GULP1, SPINK1, MTHFD1, SNHG14, PPA1, NANOG, GTF2H2B, ACTB, HK1, ADH1C, RNF167,
TSPAN4, SV2B, JADE1, TOX, NPY, CXCL14, KRAS, BAG2, MT1F, TSEN2, SNRNP25, PXMP2, DHFR, ITGA3, LYPLA1, OSBPL9, PLS1, SEMA6A, ID1, FOXG1, HMGN5, MT1H, PYGB, EMP3, TRMT5,
RPA3, PLCB4, CCNL2, MAB21L1, ESR1, BCAS3, VOPP1, ITIH5, TRIO, PLXNC1, CD151, PAXBP1, SLC25A46, PUF60, G6PC3, CHST2, NQO1, AHNAK2, ANPEP, HAUS7, DNMT3B, RRP1B, MB, PFAS, TDO2,
C1orf54, HNMT, PRKAR2B, DDX42, BRD4, GOT2, SLC4A4, TIA1, CAPZB, ZNF580, IL2RB, ELOVL2, CLIC2, TUBA4A, CS, SERPINB8, LDLRAD4, IGF2BP3, LGR4, ASPM, OLFM1, SORT1, LMO3, SERPINB6

Decreased expression (248):
S100A8, RGCC, CCN2, TACSTD2, LYZ, MEF2C, S100P, SERPINF1, H1-0, KRT19, KRT15, LAMP3, SLC1A1, SFRP4, NFATC3, CSTA, INHBA, SH3YL1, TRIM29, RPS4Y1, MAP7, CFD, S100A14, S100A9, CLDN7,
HMGCS1, G0S2, RAB25, MSMO1, ACTA1, ITM2A, ACTA2, IRF6, TTN, AZGP1, CKM, DDX10, TYROBP, MYL1, GLTP, RRAGD, CD99, TNNT1, HOPX, GUCY2C, MYL2, THBS2, CES1, C3orf52, EXPH5,
SRPX, CCNA2, CLEC11A, TNNC1, TAGLN, RARRES1, DSP, TNNC2, ESRP1, ELN, PERP, MAP3K5, NUPR1, AZIN1, ALDH3A1, KRT23, MYH2, ATF3, BTG1, YBX3, KRT5, CLDN8, GAS6, INAVA, CXCL8,
TP63, GALNT3, COMP, S100A10, COL14A1, ABHD6, TFF3, FDX1, HBEGF, ZW10, DSC2, SLC7A11, SPRR3, FBLN5, MYBPC1, ZNF652, ZKSCAN1, PKP1, SERPINE2, TGFA, NT5E, CSRP3, SERINC5, BGN, SORBS2,
ACAT1, TNNI2, SERPINB5, KCTD12, RNH1, PHYH, DIXDC1, GSTA4, H2BC5, LCN2, NELL1, SPINT2, PIP, HNRNPA0, SGPP1, CEACAM5, RAPSN, GNPTAB, AEBP1, B3GNT2, HOXC6, TSPAN1, DPYSL2, MYOT, C1R,
CTSZ, ARCN1, KLHL41, SIK1, SPAG1, EPCAM, SDHD, CEBPG, KLK6, MX1, DNAJB9, COQ8A, METRN, TSPAN7, SQLE, HIP1, SLN, COL10A1, LBH, ACTN2, STAP2, TM9SF3, KLK10, COL15A1, HERPUD1,
MALL, RDX, NR0B1, TNNI1, LAMP5, GAS1, CLDN4, TBC1D31, BHLHE41, PALLD, LEF1, WIF1, THBS4, KRT7, MYL11, APH1A, SCNN1A, STEAP1, IDH2, PTGER4, RPS6KA2, UST, EIF1AY, CYP51A1, ZMAT3,
CEBPA, RFC5, HYOU1, SCGB2A2, C1S, TPPP3, RAB21, LGALS1, KLF6, ARAP2, LPXN, CEL, ZSCAN18, FHL1, MPZL2, SPARCL1, NKX3-1, MORC4, KRT13, CLCA2, IL1RN, CXCL12, RAB11FIP1, NIP7, ARPC3,
PTPN13, TFAP2C, AQP3, SULF1, PCK2, SFRP1, CEACAM6, CRELD2, MLF1, FMO2, FILIP1L, CYP4B1, ARMCX2, NOTCH3, DPT, PTK6, FEZ1, GATA6, MSMB, DHCR24, TPM3, KRT6A, SCGB1A1, LRRC15, SNTB1,
PLLP, ITGA6, COL11A1, ZNF165, HSP90B1, PLEK2, KLK11, ALCAM, GLUL, DSG3, SAT1, TM7SF2, SMPX, DAAM1, DHCR7, NAGK, REL, REXO2, GREM1, SDC1, TCAP, SVIL, HSPA4L

Set: PLG
plasminogen. The protein encoded by this gene is a secreted blood zymogen that is activated by proteolysis and converted to plasmin and angiostatin. Plasmin dissolves fibrin in blood clots and is an important protease in many other cellular processes while angiostatin inhibits angiogenesis. Defects in this gene are likely a cause of thrombophilia and ligneous conjunctivitis. Two transcript variants encoding different isoforms have been found for this gene.[provided by RefSeq, Dec 2009] (NCBI Entrez Gene Database, 5340)
Link: https://ncbi.nlm.nih.gov/gene/5340
